MGS821 Murine age20wk high fat diet quad v gastroc GSE17576
Mus musculus, Enrichr library SysMyo Muscle Gene Sets

Study: GSE17576
Set type: genes differentially expressed in disease samples or models against controls
Resource: http://sys-myo.rhcloud.com/

Up-regulated or higher (119):
Il12a Sec23a Irx3 Clip4 Sfrp2 Dusp7 Lgals3bp Scn1b Ccndbp1 Acadsb Pcca Mybph Il15 Rpl39l Lrp10 Samtor Pitpnc1 Unc45b Osbpl9 Tmem52 Cdc42 Itm2a Rdm1 Dkk3 Shisa2
Sln Bpnt1 Stk26 Deptor Zfp385b Exoc3l4 Tnfaip2 Smarca1 Zfhx4 Itga4 Ralgapa2 Carns1 BC052040 Klhl30 Penk Bmp5 Ddah1 Zfp275 Thy1 Kcnc4 Cd24a Tlcd5 Actc1 Skap2 Exoc7
Aldh1a1 Peg3 BC023829 Gpx3 Katnal2 Tmcc2 Kcng4 Clu Rpa1 Pax3 Nudt4 Zfp101 Plekha2 Fbln7 Setd7 Ighm Casr Gadd45a Ube2v2 Abcc4 E2f2 Zfhx3 Sesn1 Grk3 Acvr2b
Cog6 Ces1d Rab40b Ostm1 Tspan12 Tbx1 Stap2 Qdpr Htatip2 Cbfb Alpk2 Pitx2 C3 Twist1 Maob Camk1 Malsu1 Spc24 Lrtm2 Hnmt Ctsc Pdcd2l Brms1l 4930512H18Rik Tmc7
Ldhd Sqor Pck1 Vamp5 Smpdl3a Bckdhb Thrsp B3galt1 Ak4 Rfx5 Sh3kbp1 Ctsd Tmtc1 P4ha2 Tpx2 Camk2g Tgfbi Iqsec1 Mtap
